Organism: Homo sapiens
Source: BioGRID ORCS
Library: TKO (Toronto Knockout) v1 (CRISPRn, knockout, Cas9)
Format: Pool, positive and negative selection
Genes scored: 15606
Analysis: Log2 Fold Change (L2FC)
Hit criterion: Score.1 (Log2FC) < -2.0 OR Score.1 (Log2FC) > 1.97
Study: Findlay S (2018), PMID 30154076

Hits (129):
- CD2BP2 (CD2 cytoplasmic tail binding protein 2): Log2FC -4
- SRSF1 (serine and arginine rich splicing factor 1): Log2FC -3.98
- NOP56 (NOP56 ribonucleoprotein): Log2FC -3.92
- SHLD1 (shieldin complex subunit 1): Log2FC -3.61
- MMD2 (monocyte to macrophage differentiation associated 2): Log2FC -3.49
- BNIP2 (BCL2 interacting protein 2): Log2FC -3.37
- CA12 (carbonic anhydrase 12): Log2FC -3.28
- AKR1C8 (aldo-keto reductase family 1 member C8): Log2FC -3.21
- RBM25 (RNA binding motif protein 25): Log2FC -3.14
- LYZL6 (lysozyme like 6): Log2FC -3.11
- ISCA2 (iron-sulfur cluster assembly 2): Log2FC -3.11
- IFI35 (interferon induced protein 35): Log2FC -3.1
- AP3D1 (adaptor related protein complex 3 subunit delta 1): Log2FC -3.08
- FKBP11 (FKBP prolyl isomerase 11): Log2FC -3.04
- COMMD10 (COMM domain containing 10): Log2FC -2.89
- SNCB (synuclein beta): Log2FC -2.84
- SMIM12 (small integral membrane protein 12): Log2FC -2.8
- PMPCB (peptidase, mitochondrial processing subunit beta): Log2FC -2.79
- GPR18 (G protein-coupled receptor 18): Log2FC -2.79
- RNFT1 (ring finger protein, transmembrane 1): Log2FC -2.77
- TARS1 (threonyl-tRNA synthetase 1): Log2FC -2.73
- RCAN3 (regulator of calcineurin 3): Log2FC -2.7
- AKIRIN2 (akirin 2): Log2FC -2.69
- EXOSC10 (exosome component 10): Log2FC -2.68
- PIK3CB (phosphatidylinositol-4,5-bisphosphate 3-kinase catalytic subunit beta): Log2FC -2.67
- RENBP (renin binding protein): Log2FC -2.65
- LILRB5 (leukocyte immunoglobulin like receptor B5): Log2FC -2.64
- ALG1 (ALG1 chitobiosyldiphosphodolichol beta-mannosyltransferase): Log2FC -2.63
- LMBRD1 (LMBR1 domain containing 1): Log2FC -2.62
- PNLIP (pancreatic lipase): Log2FC -2.62
- TCAF1 (TRPM8 channel associated factor 1): Log2FC -2.62
- BLOC1S3 (biogenesis of lysosomal organelles complex 1 subunit 3): Log2FC -2.61
- SERPINC1 (serpin family C member 1): Log2FC -2.61
- ABRAXAS1 (abraxas 1, BRCA1 A complex subunit): Log2FC -2.58
- SOD2 (superoxide dismutase 2): Log2FC -2.57
- PARD6B (par-6 family cell polarity regulator beta): Log2FC -2.56
- RHOBTB2 (Rho related BTB domain containing 2): Log2FC -2.53
- ACAD8 (acyl-CoA dehydrogenase family member 8): Log2FC -2.53
- RFC2 (replication factor C subunit 2): Log2FC -2.52
- DRC11 (dynein regulatory complex subunit 11): Log2FC -2.52
- OR2T11 (olfactory receptor family 2 subfamily T member 11): Log2FC -2.51
- DNAI2 (dynein axonemal intermediate chain 2): Log2FC -2.5
- F2RL2 (coagulation factor II thrombin receptor like 2): Log2FC -2.5
- RNF34 (ring finger protein 34): Log2FC -2.5
- CIZ1 (CDKN1A interacting zinc finger protein 1): Log2FC -2.49
- MRPS18B (mitochondrial ribosomal protein S18B): Log2FC -2.48
- OR2Y1 (olfactory receptor family 2 subfamily Y member 1): Log2FC -2.47
- MTPN (myotrophin): Log2FC -2.46
- ANKRD16 (ankyrin repeat domain 16): Log2FC -2.45
- ADM5 (adrenomedullin 5 (putative)): Log2FC -2.44
- CRTC3 (CREB regulated transcription coactivator 3): Log2FC -2.43
- RHOBTB1 (Rho related BTB domain containing 1): Log2FC -2.43
- PFKL (phosphofructokinase, liver type): Log2FC -2.43
- LAT (linker for activation of T cells): Log2FC -2.42
- KDM5B (lysine demethylase 5B): Log2FC -2.37
- ATAD3C (ATPase family AAA domain containing 3C): Log2FC -2.35
- LMO7DN (LMO7 downstream neighbor): Log2FC -2.34
- RCSD1 (RCSD domain containing 1): Log2FC -2.33
- HIVEP3 (HIVEP zinc finger 3): Log2FC -2.33
- GLI3 (GLI family zinc finger 3): Log2FC -2.32
- RASIP1 (Ras interacting protein 1): Log2FC -2.31
- CA7 (carbonic anhydrase 7): Log2FC -2.31
- FGF8 (fibroblast growth factor 8): Log2FC -2.3
- LONP1 (lon peptidase 1, mitochondrial): Log2FC -2.3
- IRX5 (iroquois homeobox 5): Log2FC -2.29
- CREB1 (cAMP responsive element binding protein 1): Log2FC -2.29
- ZNF510 (zinc finger protein 510): Log2FC -2.28
- CASP7 (caspase 7): Log2FC -2.28
- SLC39A4 (solute carrier family 39 member 4): Log2FC -2.27
- TMEM59 (transmembrane protein 59): Log2FC -2.27
- LRRC28 (leucine rich repeat containing 28): Log2FC -2.27
- DUSP14 (dual specificity phosphatase 14): Log2FC -2.27
- COMP (cartilage oligomeric matrix protein): Log2FC -2.26
- C4A (complement C4A (Chido/Rodgers blood group)): Log2FC -2.26
- ASB4 (ankyrin repeat and SOCS box containing 4): Log2FC -2.26
- RGL4 (ral guanine nucleotide dissociation stimulator like 4): Log2FC -2.24
- HOXA10 (homeobox A10): Log2FC -2.24
- CEP78 (centrosomal protein 78): Log2FC -2.23
- KCNH3 (potassium voltage-gated channel subfamily H member 3): Log2FC -2.23
- GNG3 (G protein subunit gamma 3): Log2FC -2.21
- SLC11A2 (solute carrier family 11 member 2): Log2FC -2.18
- RAB24 (RAB24, member RAS oncogene family): Log2FC -2.18
- ANKRD45 (ankyrin repeat domain 45): Log2FC -2.17
- ZNF358 (zinc finger protein 358): Log2FC -2.17
- DNAJA2 (DnaJ heat shock protein family (Hsp40) member A2): Log2FC -2.17
- MAGEB18 (MAGE family member B18): Log2FC -2.17
- ALYREF (Aly/REF export factor): Log2FC -2.16
- TSSC4 (tumor suppressing subtransferable candidate 4): Log2FC -2.16
- KY (kyphoscoliosis peptidase): Log2FC -2.16
- PLEKHH1 (pleckstrin homology, MyTH4 and FERM domain containing H1): Log2FC -2.15
- POLR1A (RNA polymerase I subunit A): Log2FC -2.14
- ASPSCR1 (ASPSCR1 tether for SLC2A4, UBX domain containing): Log2FC -2.14
- GNAI3 (G protein subunit alpha i3): Log2FC -2.14
- FBP2 (fructose-bisphosphatase 2): Log2FC -2.14
- RWDD3 (RWD domain containing 3): Log2FC -2.13
- BAG2 (BAG cochaperone 2): Log2FC -2.13
- TNRC6C (trinucleotide repeat containing adaptor 6C): Log2FC -2.12
- POLL (DNA polymerase lambda): Log2FC -2.12
- KCTD14 (potassium channel tetramerization domain containing 14): Log2FC -2.11
- SGSM3 (small G protein signaling modulator 3): Log2FC -2.11
- SRSF7 (serine and arginine rich splicing factor 7): Log2FC -2.1
- RILPL2 (Rab interacting lysosomal protein like 2): Log2FC -2.1
- PYGL (glycogen phosphorylase L): Log2FC -2.1
- IL4I1 (interleukin 4 induced 1): Log2FC -2.09
- XXYLT1 (xyloside xylosyltransferase 1): Log2FC -2.09
- GUCY2C (guanylate cyclase 2C): Log2FC -2.09
- MPZL2 (myelin protein zero like 2): Log2FC -2.09
- BGLAP (bone gamma-carboxyglutamate protein): Log2FC -2.07
- KRT1 (keratin 1): Log2FC -2.07
- C9orf78 (chromosome 9 open reading frame 78): Log2FC -2.06
- AMBN (ameloblastin): Log2FC -2.06
- C14orf93 (chromosome 14 open reading frame 93): Log2FC -2.06
- VPS41 (VPS41 subunit of HOPS complex): Log2FC -2.06
- MZB1 (marginal zone B and B1 cell specific protein): Log2FC -2.06
- TMEM129 (transmembrane protein 129, E3 ubiquitin ligase): Log2FC -2.05
- RRAGD (Ras related GTP binding D): Log2FC -2.04
- WNK3 (WNK lysine deficient protein kinase 3): Log2FC -2.04
- KCNJ6 (potassium inwardly rectifying channel subfamily J member 6): Log2FC -2.03
- XBP1 (X-box binding protein 1): Log2FC -2.03
- OR6C76 (olfactory receptor family 6 subfamily C member 76): Log2FC -2.02
- FGG (fibrinogen gamma chain): Log2FC -2.02
- OSGIN2 (oxidative stress induced growth inhibitor family member 2): Log2FC -2.02
- C19orf44 (chromosome 19 open reading frame 44): Log2FC -2.01
- FOXP3 (forkhead box P3): Log2FC -2.01
- QRFP (pyroglutamylated RFamide peptide): Log2FC -2
- TOP2A (DNA topoisomerase II alpha): Log2FC 1.98
- MIS18BP1 (MIS18 binding protein 1): Log2FC 2.43
- ZNF540 (zinc finger protein 540): Log2FC 2.66
- TP53 (tumor protein p53): Log2FC 2.8

Screen: Response to chemotherapy drug doxorubicin in hTERT-RPE1, Doxorubicin 3.0 nM
Authors used doxorubicin sensitivity as a proxy to look for genes that may be involved in DNA repair|A positive logfc score indicates that KO of the gene confers resistance to doxorubicin, a negative logfc score indicates that KO of the gene confers sensitivity to doxorubicin
Cells: hTERT-RPE1 (Retinal Pigment Epithelium Cell Line)
Setup: Drug Exposure, 14 Days, Doxorubicin 3.0 nM
Phenotype: cell proliferation
